# AA-07-FZ97_0.01uM

Organism: Homo sapiens
Source: Harmonizome dataset NIBR DRUG-seq U2OS MoA Box Gene Expression Profiles
Set type: drug perturbation
Association: gene-drug perturbation associations by differential expression of gene following drug perturbation
Measurement: gene expression by RNA-seq

Dose=0.01uM, Calcitriol, CYP27B1 metabolite targeting VDR, CYP27B1 (Novartis, 5280453)

Increased expression (30):
RPS21, TMEM256, CYP24A1, TMSB10, RPL35, TMA7, RPL19, RPS17, UBA52, RPL38, RPS29, RPLP1, RPS10, NDUFB9, FAU, MYL12B, RPS13, RPLP2, RPL13A, RPS12, RPL23, RPL37, RPL41, RPS23, RPL9,
RPS15A, UQCRQ, RPL27A, COX6A1, NDUFS5

Decreased expression (8):
- MBOAT7 (membrane bound acylglycerophosphatidylinositol O-acyltransferase MBOAT7)
- EDC3 (enhancer of mRNA decapping 3)
- FBH1 (F-box DNA helicase 1)
- PPM1G (protein phosphatase, Mg2+/Mn2+ dependent 1G)
- CHMP6 (charged multivesicular body protein 6)
- HS6ST1 (heparan sulfate 6-O-sulfotransferase 1)
- LGALS3BP (galectin 3 binding protein)
- COL4A2 (collagen type IV alpha 2 chain)

Link: https://pubchem.ncbi.nlm.nih.gov/compound/5280453
